Organism: Homo sapiens
Source: Enrichr library LINCS L1000 Chem Pert
Set type: genes differentially expressed after treatment with a drug or compound
Resource: https://clue.io/

Up-regulated or higher (18):
- ASF1A (anti-silencing function 1A histone chaperone)
- C11orf71 (chromosome 11 open reading frame 71)
- CDK2 (cyclin dependent kinase 2)
- CHRDL1 (chordin like 1)
- CLN5 (CLN5 lysosomal BMP synthase)
- DNAJC9 (DnaJ heat shock protein family (Hsp40) member C9)
- ECD (ecdysoneless cell cycle regulator)
- GJB3 (gap junction protein beta 3)
- GNB5 (G protein subunit beta 5)
- HEG1 (heart development protein with EGF like domains 1)
- IL22RA1 (interleukin 22 receptor subunit alpha 1)
- MSH6 (mutS homolog 6)
- NOTCH1 (notch receptor 1)
- PRCP (prolylcarboxypeptidase)
- PROS1 (protein S)
- TCF12 (transcription factor 12)
- TRPV6 (transient receptor potential cation channel subfamily V member 6)
- ZNF862 (zinc finger protein 862)

Down-regulated or lower (24):
ATP2B2, C6orf62, CDC27, CES3, CMPK1, CPNE3, DLEC1, DNTTIP2, DPF2, DUSP3, EIF2B3, GABBR1, H2AC11, HSPG2, IKBKB, ITSN1, KYAT3, LONRF3, OTUB1, PLXND1, TADA3, TMEM267, TRPM3, WASHC3

Gene set: CPC010 VCAP 24H-BRD-A25170757-10.0
